Organism: Mus musculus
Source: Enrichr library RummaGEO DrugPerturbations 2025
Set type: genes differentially expressed after treatment with a drug or compound
Resource: https://rummageo.com/

Down-regulated or lower (936):
Cd63, Gtf2b, Mrps23, Sema3a, Gins3, Adgrg7, Phf8, Fbln5, Tmem231, KIAA0040, Btc, Stx4a, ZNF566, Sla2, Zfp830, Sart3, Cdk7, Ruvbl2, Snx17, Ppan, Ncaph2, Baz2b, Npm3, Snx2, Rnf41,
Ube2s, Pmm1, Pacs1, Neurl1a, Hbegf, Alox12, Zc3h10, Chd8, Mxd3, Dcp2, Hspa1a, Las1l, Brpf1, Dnmt3a, Lyar, Cdc45, Hnrnpd, Dio2, Riok1, Sec23ip, Pacsin3, Cwc22, Brwd1, Cd200, Phrf1,
Treml2, Eaf2, Sf3a1, Ints12, Wrnip1, Atp1b3, Dcaf13, Nectin4, Polr1c, Ddx24, Dhx38, Ramp3, C1qtnf2, Cox10, Lpar2, Rhoa, Hspa4, Gpr171, Cndp2, Parl, Fchsd1, Nuggc, Nop56, Zrsr2, Rnasel,
Smg9, Washc1, Rbm6, Sema7a, Ppp2r5d, Otud3, Wfikkn2, Ipo5, Mylip, Sec11a, Camk4, Cd247, Rab31, Fabp5, Kpna2, Cdt1, Pnpla2, Mx1, Col13a1, Btaf1, Pfkp, Vamp1, Mcm6, Il2ra, Eif4ebp3,
Nsd2, Chmp4c, Pabpc4, Fmnl1, Hspa2, Anapc15, Sin3b, Eif3g, Msh6, Pdzd11, Exosc3, Eftud2, Lsm7, Lrp8, Pex39, Zfp689, Ptdss2, Ftsj3, Arln, Vegfc, Zmynd19, Entpd7, Dcbld1, Lin37, Psmc4,
Paqr4, Lpcat4, Ehbp1, Picalm, Gcn1, Mag, Trmt2a, Npc2, Prpf3, Kansl2, Slc35a4, Metrnl, Zfp553, Zdhhc24, Nup88, Pgap4, Pqbp1, Tspan5, Cep19, Adprs, Klc1, Lepr, Runx3, Serbp1, Incenp,
U2af1, Fam107a, Rbmx2, Snrpb2, Pnn, Metap2, Prpf38a, Rsad2, Rusc1, Trim41, Stk25, Meis1, Golga2, Ebna1bp2, Slc44a5, Rfxap, Eif2b4, Psen1, Snx1, Hsh2d, Snx15, Polr2e, Ssb, Cand1, Acin1,
Rrp12, Nifk, Eddm3b, Dnaja2, Tfip11, Ppid, Cdk11b, Polr2f, Psmd8, Rell1, Itfg2, Rab9b, Timeless, Sh2b1, Vps26b, Scaf1, Osbpl10, Ambra1, Drc12, Cryba4, Rnf180, Apba3, Nolc1, Chlsn, Nrp1,
Arfrp1, Mybbp1a, Ankrd42, Ttl, Kcnj14, ZNF25, Rsl24d1, Nol12, Gon4l, Zfp865, Chst3, Sap30bp, Pdcd11, Gprasp3, Snap23, Zfta, Arid3b, Wdfy2, Pelo, Gpank1, Ppp1r11, Klhdc3, Tcf7l1, Exosc9, Nutf2,
Polh, Psmc1, Snrpg, Nucleolin, Sack1g, Fdx2, Gfpt1, Cyp8b1, Scn3a, Nop16, Arhgap39, Atp6v1g1, Edrf1, Dtx2, Wdr12, Arl2, Oaz2, Setd7, Nanos1, Ppp1r12c, Utp3, Dtnbp1, Epgn, Atp8b2, Exog,
Gnl1, Rnf40, Pus1, Lpcat1, Tbc1d8, Grap2, Prpf8, Hoxa7, Lsm8, Mprip, Gab2, Nasp, Rbm17, Coro1c, Ccnjl, Polr2j, Arfip2, Por, Bag3, Igf1r, Lmln, L3mbtl2, Tgfb1i1, Sgsm3, Ddx42, Calr3,
Def6, Odad4, Gnl3, Magohb, Tcea2, Ankhd1, Ptcd1, Vps18, Pla2g12a, Fam186b, Dync1h1, Setd1b, Arfgap1, Riox2, Clvs1, Trip6, Rab20, Tpr, Trim39, Cct8, Prpf31, Vps4a, Prpf6, Nlrp12, Tead4,
Nop2, Snrpd3, Taf7, Galnt7, Npc1, Actn1, Slf2, Fbxo17, Tmcc3, Gtpbp6, Cdc25a, ZNF282, Hmgxb4, Nek5, Cyfip2, Reep2, Sbds, Kif3a, Vopp1, Ing1, Adgrf5, ZNF189, Leng9, Lsp1, Glrx5,
Ddx11, Utp4, Trim27, Acbd3, Brix1, Btf3, Snrnp200, Fyn, Trim45, Cbln3, Anp32b, Prmt1, Rabgef1, Camk2b, Usp42, Snurf, Timm29, B4galt3, F2r, Ube2o, Sh3bp5l, Smc3, Eif4e2, Sar1a, Med10,
Prkrip1, Metap1, Aqp8, Usp7, Max, Fxr1, Zc3h7a, Llph, Rpp14, Ccdc15, Zw10, ZNF221, Nap1l4, Agap3, Pes1, Zfyve27, Rap1b, Adam32, Slbp, Rab35, Sptbn1, Spns1, Rbm8a, Ddx1, Ngdn,
Chkb, Usf1, Txnl4b, Drap1, Gcc1, Slc10a3, Unc119b, Tacc3, Hspa14, Nip7, Surf6, Clk3, Nr4a3, Zmat2, Rab33b, Fem1a, Nop53, Pld2, Mapk8ip3, Bin1, Tmie, Supt16, Zfp322a, Brms1, Rbm10,
Ttc5, Kmt5a, Mcm7, Lrwd1, Gmps, Lmcd1, Myl9, Tgfbr3, Zgpat, Zfp326, Gp1ba, Fip1l1, Usp47, Snx22, Hirip3, Tm4sf1, Ift38, Nsmce4a, Mettl13, Polr2k, Igf2bp1, Lvrn, Cnot3, Igf2bp2, Exosc2,
Tbc1d10b, Spdef, Mkrn1, Ate1, Itpkb, Phb2, Dnttip2, Tceanc2, Mbp, Hipk2, Akt3, Lsg1, Anapc2, Arf3, Rin2, Ctdp1, Sbsn, Pkn1, Ddx43, Smarce1, Ncbp1, Fmnl2, Ptprb, Wdr74, Cep131,
Ubl4a, Rbm42, Taf1a, Grem2, Nxt1, Snrpd1, Paxx, Heatr1, Rgs16, Usp27x, Mrpl57, Rrm2, Snrnp40, Lrrc8e, Mcm3ap, Stxbp1, Otub1, Trim28, Nfxl1, Chmp7, Rrp1, Fen1, Dok6, Grwd1, Kpnb1,
Mepce, Urgcp, Rnf20, Slc39a6, Ddx27, Naa20, Adarb1, Wnt8b, Sptan1, Cdc5l, Stx16, Ppp1r36, Hnrnpc, Dnajc5, Tgm2, Tfpt, Snrnp35, Ift22, Rpa2, ZNF646, P3h2, Exosc1, Dgkh, Sf3b1, Kctd2,
Eps15l1, Rpf2, Uap1, Rilpl1, Mtif3, Dhx16, Ccdc97, Gba2, Itprip, Tigit, Tead1, Snx30, Pja2, Lrrc70, Cd274, Crnkl1, Orai2, Ctla4, Mtcl2, Snrpa1, Wbp1l, Arhgap30, Clec1b, Mul1, Cd2bp2,
Exoc8, Trpm6, Tmem116, Adgrl4, Specc1l, Ranbp1, Mrm1, Enc1, Sdf4, Fam98b, Sorcs2, Cd93, Obi1, Ssrp1, Shisa5, Nod2, Pfdn2, Epb41, Gja4, Tns1, Frg1, Aatf, Cxcr4, Sf3a3, Cisd1,
Trp53bp1, Thoc3, Polr2m, Lyve1, Rab11fip1, Gadd45g, Pycr2, Eaf1, Uba6, Dhx57, Dync2i1, Cntrl, Mfn1, Psmd4, Rpl27, Cep89, Nsfl1c, Swap70, Gatad2a, Ier3ip1, Alyref, Ddx55, Ints5, Oxsr1, Srsf7,
Tomm5, Dnajc9, Syf2, Lix1l, Ddit3, Tchp, Svopl, Zswim7, Mroh1, Lrrc47, Gtpbp2, Slc29a2, Dcaf5, Cacna1b, Stx12, Nop9, Actr1a, Gars1, Zfyve19, Polr3h, Slc20a1, Tmem50b, Cemip2, Ino80b, Ubxn1,
Camsap1, Neurl4, Usp19, Hhip, Gtf2f1, Grn, S1pr4, Eif4a1, Fbl, Cytip, Rgs2, Gigyf2, Slc3a2, Parm1, Ttll4, Trp73, Dapp1, Ccdc134, Zfp512, Urm1, Thumpd1, Tnfaip1, Ubac1, Grpel1, Ubash3b,
Gna15, Vdr, Ube2z, Flii, Tut1, Cyyr1, Smad9, Cc2d1a, Tbcc, Rsl1d1, Eapp, Dnajc24, Zbtb9, Ntmt1, Slx9, Farsa, Rpl36al, Ptpn13, Ppp1r13b, Gxylt1, Morn1, ZNF324, Mtrex, Srsf9, Psmd9,
Phldb3, Prf1, Ddx19b, Tsc22d4, Maged1, Chaf1a, Utp11, Mettl24, Sem1, Kcnh4, Npm1, Zc3h15, Phf20, Eif4h, Carm1, Ttc17, Sack1e, Mrm3, Ddx21, Sf3b2, Ccdc88c, Sema4c, Ptpn11, Ppp1r9b, Kri1,
Stk39, Polr2h, Eif4b, Noc2l, Znhit6, Abcf1, Prmt5, Nrxn2, Hgs, Ddx10, Tsr1, Zc3h18, Mab21l3, Blzf1, Anapc7, Stard9, Limk1, CES3, B4galt7, Mllt11, Kctd10, Polr2g, Ccr7, Ankrd50, Pdcd1,
Spc24, Nsun5, Nsun2, Il5, Map3k3, Grhl1, Pdlim1, Zswim6, Rbm28, Cdc42ep3, Ptprm, Ptprs, Irgq, Plekhs1, Chchd4, Arhgap11a, Crtam, Nktr, Dnajc8, Obsl1, Chd4, Ifit2, H2az1, Nbeal2, Polr3d,
Pcna, Irx5, Supt6, Tjp2, Zcchc12, Polr1e, Gpn1, Prss50, Rangap1, Armc7, Arhgap31, Trnau1ap, Samd4, Slc4a11, Mcm3, Smu1, Slc49a4, Snw1, Mad2l1bp, Polr3c, Xpc, Cttnbp2nl, Sart1, Zmym1, Rab26,
Fam216a, U2af2, Pold1, Khsrp, Cwc27, ZNF7, Ubtd2, Ruvbl1, Zfp142, Pik3ip1, Creb3, Chmp2a, Trim72, Pald1, Slc12a4, Anp32e, Tubb6, Apoa1, Map4k4, Prkcd, Ppfibp1, Gpcpd1, Rpl31, R3hcc1, Sec61g,
Nkiras1, Crcp, Necap2, Pa2g4, Gabbr1, Mplkip, Ufsp1, Grhl3, Klhl18, Plek2, Rrp7a, Armcx6, Tmem11, Ppm1g, Pum3, Dgkd, Dpm1, Alg2, Akap12, Ncapd2, Chmp4b, XNDC1N, Usp36, Bcl11b, Pym1,
Satb1, Nox4, Gpr137c, Ddn, Cox17, Elp2, Tspyl2, Nop14, APOBEC3H, Hmgb3, Ncbp2as2, Hk1, Cdh5, Sun2, Cers4, Cct2, Adamts1, Maea, Hap1, Htatsf1, Med22, Ddb1, Psmd2, Ykt6, Mef2b,
Zfp622, Zfp3, Megf11, Esam, Cenpb, Mgat2, Mdn1, Hnrnpab, H2ax, Tmem240, Rnf31, Eif4a3, Smurf1, Alkbh3, Mtor, Il12rb1, Bet1l, Slc37a4, Elovl5, Gcfc2, Pdcl3, Ik, Eif1ad, Cnga2, Kbtbd11,
Galnt6, Puf60, Cfap298, Cacfd1, Ddx50, Dnajc14, Gpatch2, Scrib, Nmral1, Mis12, Vwa2, Upk1a, Emd, Akip1, Thbs1, Snrnp70, Snrpe, Slc37a3, Gar1, Thumpd3, Nrbp1, Fbxo38, Fam98a, Ehhadh, Paf1,
Ubr2, Mical1, Ccdc80, Cd6, Sptb, Ppp2ca, Slc38a6, Gpsm1, Polr1a, Pin1, Cdh22, Prkar1a, Ankrd52, Mical3, Nova2, Ackr2, Pla1a, Rnf145, Ppat, Taf1d, Trim32, Gemin6, Dnajb6, Rae1, Bzw2,
Fryl, Rabl6, Cttn, Wasf3, Grin3a, Cct6a, Unc45a, Bms1, Stxbp2, Icos, Zcchc3, Plcg1, Yju2b, Myo5a, Ampd2, Uba1, Irak1bp1, Tctn3, Mllt6, Txlna, Sdad1, Fbxw2, Ralb, Ntrk3, Cog3,
Mark4, Atp2a3, Gprin2, Dhx9, Nudt4, Noazfp, Slc4a1ap, Adamts8, Eif3d, Cct3

Gene list: GSE220520 5 V 4 ETHANOL MOUSE
Study: GSE220520
